Gene list: Ethynyl Estradiol
Species: Homo sapiens
Database: Harmonizome dataset DeepCoverMOA Drug Mechanisms of Action
Link: https://pubchem.ncbi.nlm.nih.gov/compound/5991
Set type: drug perturbation
Association: gene-small molecule associations by differential expression of gene following small molecule perturbation
Measurement: protein expression by mass spectrometry

High expression (100):
GVINP1, KMT2B, DES, SAXO6, DIPK1B, TP53, CDKN1A, PTBP1, KLHL15, PRKD3, DOLK, ZMYM5, MARCHF7, ZNF226, RCAN3, UBE2A, PHLDA3, MT-ATP6, TRAF3, DGKE, MT1L, POLH, TTLL4, MT2A, LDHD,
COQ4, MDM2, TINAGL1, DHRS2, TSPAN31, CYBA, MRAS, CCDC85B, TMEM106C, TCP11L1, PPCDC, UBQLN4, PLEKHG1, KCTD12, YIF1B, ZNF444, ZNF564, LASP1, RPL3L, MT1E, SERPINI1, PLEKHM1, ZNF729, RABEP2, RAP1B,
TDG, PMF1, FKBP7, CCND1, STING1, AURKA, SOX12, ZNF428, TMUB2, CTDSPL, TNFRSF10B, SLC38A9, RNF111, NAIF1, KAT6B, SMTN, ZNF551, MT1F, PDIA4, ZNF91, CCNQ, RPL36AL, CYP24A1, MT1X, JMJD4,
CYBRD1, NOS3, FBXL16, PKM, ALKBH7, ARL4A, SELENOT, MRPL42, AIRIM, VMP1, HYKK, TVP23C, EIF4A1, UBE2S, PTGES, SEC24D, DOP1A, KIF20A, PRDM16, KDM8, POFUT3, ISL2, FOXD2, HMGB2, HPCAL4

Low expression (100):
RGN, PCLO, ESYT2, BCAM, TPM4, UPF3A, HOXB4, MCFD2, VEZT, FAM135B, CALU, HMGCR, TMEM63A, TSPAN3, EEIG2, ZNF282, KCTD18, ATP8B2, LRRFIP1, ZSCAN5A, SGMS2, FGFR1, PPP1R15B, ARSG, DIPK1A,
P2RX4, NDRG2, GABRQ, RITA1, EPG5, ANKRD22, ITGA7, SIPA1L2, FYRD1, SPTB, ELK4, FAM171A1, TNFRSF1A, ZC3H12A, UQCRFS1, LIMCH1, KIAA0232, ZBED8L, DYNC2I1, FGD6, USP43, NEK2, ARHGAP23, CREG1, C15orf61,
PLEK, ZNF697, TYRO3, FRMD6, IRF9, RBPJL, LRP4, AFG1L, FRS2, ABCA13, BAIAP2, TOR2A, POMT2, E4F1, ZC4H2, PALM2AKAP2, RNF130, SP110, ADIPOR1, SEC14L1, SLC6A9, POLQ, AGFG2, TMEM200A, EVPL,
TMCC1, ERBB3, ATXN2, PLEC, GRK3, IL6ST, MIER2, FAM20C, ALKBH5, SPICE1, SLC26A11, ZNG1A, SLC1A4, RAD51, PLPP3, CD274, PDLIM2, ZSCAN20, NFE2L3, EGFL7, FAM241B, CEP55, MEGF8, SIMC1, CNNM1
